BRD-K72336314
Homo sapiens, Harmonizome dataset LINCS L1000 CMAP Chemical Perturbation Consensus Signatures

Set type: small molecule perturbation
Association: gene-small molecule associations by differential expression of gene following small molecule perturbation
Measurement: gene expression by L1000 assay

Increased expression (224):
EGR1, FOS, IER5, CCN2, MAFF, WDR43, FOSL1, LIF, MCL1, NR4A1, CCNA2, PUM3, PPP1R15A, DUSP5, ALDH1A3, KLF10, GADD45B, RRP15, CLCF1, BHLHE40, TNFRSF12A, TTC27, HSPA6, PDGFA, NOC3L,
DYNLL1, PPRC1, PXDC1, DNAJB1, NAMPT, TACSTD2, URB2, NOP14, DNAJC2, SLC25A32, AGO2, CHD1, BAG3, DKK1, MYC, NRIP1, SPRY2, EPHA2, INAVA, TRIB1, FHL2, HMGCS1, IL33R, RGS2, ZNHIT6,
SRPX2, ABCE1, GEM, DDX10, PHLDA1, YRDC, PHLDA2, IER3, BYSL, GTPBP4, HSPH1, TSC22D2, CDC42EP3, SFPQ, TWNK, DUSP6, UTP14A, ODR4, MAP4K5, DDIT3, IER2, PLAU, POLR3C, JUNB, DUSP7,
GATA1, WDR3, AEN, HYAL4, ATP6V0A2, AMD1, GCFC2, SMAD3, UPP1, IL1B, TMEM33, MCMBP, CCDC59, MAST4, SLC35F2, CSF3, DKK4, SLC6A14, CDK17, SLC25A37, URB1, SFN, TFAP2C, LDLR, RDH14,
DDX21, HBEGF, MTRR, BACH1, FGFBP1, SEH1L, RBBP8, ABL2, SLC20A1, TNFRSF10B, POLR3E, PLK2, WWTR1, WAPL, CXCL8, SDC4, CA6, GP2, TGFA, HSPA1A, BICC1, NOP16, NCK2, GADD45A, PAK1IP1,
DNTTIP2, CRISPLD2, XBP1, RIPK1, NYX, KCMF1, DNAAF8, CDX4, BCAS3, SDC1, MEF2A, SGK1, GPR87, PTGS2, FOXJ3, ADGRL2, MPIG6B, SPATS2L, KCNJ9, NEDD9, CCT5, CRYBB3, TSR1, DDAH1, RND3,
NFKBIE, OCRL, SAMD4A, ELK3, SPRY1, SPRY4, SERPINE1, PI3, KRT14, ARF6, ITPKC, LAMC2, ADM, STAMBP, PTRH2, RPS6KA3, CBLL1, PRELP, GRPEL1, PHC2, SERTAD2, OSBPL10, CDC42EP2, EGR2, SEC14L3,
EPHX3, UPK3A, PLA2G2E, BRIX1, FNDC8, GPR3, FUT8, UTP11, PIWIL2, KRT4, TRIM8, RUNX1, USP32, FZD8, LMCD1, C5orf22, PUS1, EMX1, FOSB, ETV6, NPAS2, KIFC3, MAP4K3, GLS, G0S2,
TLE6, GLRA2, AGFG1, CD93, KRT6B, ATF3, PPBP, IL6, BIN3, MTIF2, PF4, IFRD1, AKT3, MAP2K4, FLRT3, DDC, C10orf95, KRT33B, VCAM1, GPATCH2, INHBA, NDUFAF4, TIMCC, GJD2

Decreased expression (173):
COX8A CIITA APMAP HAUS5 ETHE1 COX4I1 DCTN2 H1-2 NDUFB2 PAFAH1B3 DCTN3 TBCB DLG3 TK1 GSDMB DCXR TPX2 REPIN1 CIB1 RBM42 PDE6D PRR13 ARL6IP5 PSMB6 HIGD2A
ANKZF1 ECH1 IGSF6 PSRC1 SAC3D1 SNF8 LRRC31 ATP5IF1 AKR1A1 AKIP1 PSMB3 BLVRB UBE2L6 AAAS TMEM187 SEC13 NECAP2 KIDINS220 CCDC71 THRA NAGA NDUFS3 NAA11 COX6B1 FASTK
PCDHA2 CAND2 NUMA1 CYBRD1 KIF20A MYL6 BBS4 NARF PPP1CA GABRB1 CDK5 ETFB NDUFB11 CLIC2 PSME1 EIF3K MACROH2A1 PDK2 TARDBP GNAI2 HSPB3 CBFA2T2 MBD4 OTUB1 POLR2L
NXPH4 TAFAZZIN IK GPS1 MXD3 SIRT6 KRT20 FKBPL CYLC1 ZFP30 DPY19L2P2 MAGEL2 SNRNP25 PSMD3 CLEC4M NR1H3 H2BC21 TAF10 EFNA3 CHCHD2 FN3KRP SH2D2A RBM4B RAB4B NEDD8
ZNF248 EFNA4 PCDHGB6 TRIM21 TCAF1 BRD3OS RNF7 SECTM1 GRIK2 INA SSBP3 GGA3 ACOT13 HSD17B4 SLC35E2B CCR5 PRCP NKX3-2 GPX4 CDC25B GSTK1 CPT1A ATP5F1B MGST3 LMAN2
NCAPD2 PSMB1 TMSB15A RER1 GSTM4 ERCC5 ETNPPL PEX11A ABCG1 AMFR AK1 TRMT9B ICMT CLEC10A ZNF529 TCIRG1 PIK3R3 SMPD1 BORCS6 CAMK2G POLR1HASP ARL2BP NSF GSE1 BCL9
CPNE1 GORASP1 SCUBE3 PRPSAP1 HECTD3 ARL3 CD72 RAD21L1 SNTA1 VPS39 ACAD10 TBC1D2B MRNIP ATP6V1F ZDHHC3 ANKRD40CL OR7E24 CLK2 GFI1 GLT8D1 PLAAT4 RPUSD2 PSMC4
